Organism: Homo sapiens
Source: Enrichr library L1000 Kinase and GPCR Perturbations
Set type: genes differentially expressed after knockdown, knockout, mutation or overexpression of the named gene
Resource: https://clue.io/

Up-regulated or higher (300):
GTF2E2, EFNA2, GOLGA8G, PCMTD2, NR2F6, USH2A, NDOR1, CEMP1, ULK2, ZNF322P1, ZNF510, TRADD, INTS12, ADISSP, MAP2K5, ITSN1, MYH13, LRRC3, SYCE1L, CASD1, PIK3IP1, OGA, PRDM10, RPL26, CEACAM4,
SRCAP, HNRNPK, FSCN2, EP300, ELMO2, PRF1, GDF5, POU3F3, SRSF1, TADA3, MYCN, MZT2B, S1PR2, TSNAXIP1, ZNF442, UNC5B, SLC22A11, NECTIN1, HDAC9, VAC14, UFSP2, TRAIP, GNL3LP1, HES2, PRMT2,
GUCA1A, RRP12, PYCR1, ACTN3, SSTR3, FAM106A, AIFM1, CAV3, TRAV8-3, HOXC6, SHMT1, GPR87, PIEZO1, NPR3, TNK2, XPO7, PDGFB, HOXD9, RGS12, DGCR6L, TGM4, TBC1D8B, TBX4, TLX2, TBX2,
NPM1, COQ7, CHRND, PRPH2, OPRL1, MAK16, CRYBA4, EPHB6, ENTPD7, PHLPP2, KCNQ1DN, GRM8, SGF29, CDADC1, ACKR2, IVNS1ABP, DZIP1, SLC7A11, MTA1, RAD23A, FAIM, SPTLC2, PKM, CRHR2, TBC1D12,
TCF3, PRR34, TEX13B, KPNA3, CCS, CYTH3, SLC66A3, CLDN17, PTBP2, DIP2A, GUCY2D, EPHB2, PHKA1, OR3A2, WNT8B, ZNF253, KIDINS220, CNGB3, TPP2, GPSM3, COPE, CEACAM3, RIOK2, MYH15, B9D2,
PTPRF, DEF8, UBE3A, LOC57399, KIF25-AS1, IL12RB1, CYRIB, KCNH4, ESRRB, HSPB1, EPHA4, SOX1, RUNX2, ID2, HLCS, ZNF276, BRSK2, CLCA2, LIPE, LOC1720, CDC40, TDRD3, NKAPD1, KNOP1, DDO,
PSORS1C2, NDST1, GALR2, VIPR2, HOXB5, ADAMTS2, CHRNA2, NFATC2IP, SUGP1, HNRNPU, CC2D1A, CHRM4, EFR3B, AGBL3, GPR4, OSBPL2, PNPLA2, IQCE, MRPS12, PRB3, NCLN, INTS14, MKRN7P, GET3, MFSD11,
KLF17P1, S1PR1, LENEP, VAX2, ZBTB48, HEATR1, EML3, EMD, MAPK4, ST14, SEMA7A, E2F1, PPP1R37, NXF3, SELL, RBM22, HTR6, ANKRD49, PRKACA, HEYL, CD300C, NME8, MAPK9, ATPAF2, UBXN7,
SLC49A3, RPS3, KCNK7, ARHGEF15, DCAF15, PTH1R, CAMKV, HCRTR1, PAX1, CSNK1G1, PGM5, RBM38, POLL, DRC4, RAD50, MAPKAPK2, TAS2R7, ACTL7B, MAP4K1, PHF20L1, LGALS2, OR2H1, KANSL1L, PCSK7, MCPH1,
RALYL, UBQLN4, GPR45, ASIC3, ALLC, RREB1, RPL23AP32, PLCB2, RBM26, KLHL20, HRH3, PDE6G, CCDC57, TAF6L, TAF7L, ABCB6, LIN37, GCM2, ARHGEF1, NEMP1, DTX3, ZNF410, FAM174B, FGR, RASGRP2,
BID, PRX, NKX2-1, SYT2, RARB, NYX, TAAR3P, CEBPZ, EXTL1, GUCY1A2, CACNA1I, CNGB1, VPS13C, LOC100506571, LRP3, IGH, PADI4, OR3A3, CFAP410, RUVBL1, STXBP1, SCN5A, MVK, THRA, EGOT,
CDC14B, ZNF721, LOC79999, GPR143, RPH3AL, TUBA8, SHH, HCAR3, GJA8, IL3, FLJ42627, LMTK2, BUB1B, LOC100507284, SH2D3C, NEURL1, ZNF280D, WASF1, PAN2, SLC16A8, ZNF821, MYO5A, CCIN, ZIC4, MIIP

Down-regulated or lower (300):
EPOR, ATP12A, FBXO41, ZCCHC4, RRN3, LRIT1, MRPS18C, DPEP1, ATXN7L1, NDUFAF5, AKAP13, AKAP9, PGP, BAGE, PHLPP1, KLHDC2, ICOS, SCML2, SGK2, SERPINA10, OCM2, ELAC1, CDC25C, ANXA4, NRCAM,
MAPK14, PIK3CB, C13ORF41, SLC38A1, RPS10, CFAP298, ABI2, TTK, RPL32, TEAD1, ZKSCAN3, AMIGO2, PEG10, RAB27B, HMHB1, RPLP1, ELK1, HSPA14, GABARAPL3, CACNG5, MRPL13, EDEM3, GABRR2, SLC5A5, CDC42EP2,
COX17, DNAJC22, NOP14-AS1, CFHR2, SEC14L5, NCR1, TNKS, RBM10, PAPOLG, DICER1, KRT85, LCT, QSER1, CEP97, MBOAT7, HBBP1, NEK1, SNTB2, SLC7A5, ARAF, GABARAP, LOC100134713, AZGP1P1, CPS1, LOC79015,
SARS1, AP4S1, CDKAL1, KRT18, ST20, LOC400084, VPS45, OGG1, TNNI2, AGFG2, ZNF549, IER2, RBBP6, ZKSCAN8, TRPC3, NUP214, TMEM209, PPY, STAMBPL1, ST8SIA4, ELK4, DCLRE1B, ABCG5, TPI1, CACNA1F,
TEX13A, KCNC2, TBC1D22B, ATXN3, DNPEP, CD3E, MRPS11, H4C7, OR7E24, SSX7, NTNG1, EIF5A2, EPHX2, SARAF, PDIA5, MYL5, ZFP37, CPAP, DPF3, LPCAT3, PCDHGA9, PXN, MBNL3, DHRS7, TLE1,
OSTM1, CYP2C9, FKBP4, UBE2L3, SMIM8, RUNX1, SDC1, CHRNB1, SLC25A42, SSTR1, HS3ST3B1, LOC100294145, SLC25A40, LAMA1, GPRIN2, FOXA2, RAD51AP1, GPATCH4, H4C4, LINC00328, ZNF174, SLC9A3, COX16, ACSL4, SCGB1D2,
MKLN1, SHB, UCP1, MTO1, DGKE, POLR1G, HERC3, GATB, NPTX2, PRR14L, ZNF536, H2BC15, RPS18, SULT1A1, RPS4X, PLTP, DRAP1, PFKFB4, CTDSP2, SLC5A4, SULT1A2, VPS33A, NOL10, TEDAR, SCAND2P,
PRR3, HDGF, KCND1, USO1, DDAH1, FAM204A, ANKMY1, TIMM23, C21orf91, EDF1, SLC30A10, PAPOLB, POMGNT1, ESPL1, GTF3C3, CPS1-IT1, SQSTM1, CNTNAP3B, TOP3A, CRYBA2, TES, PTPN12, KPNA1, HNRNPAB, RAD51B,
TCP10L3, GNAT3, SUV39H2, PGGT1B, ARMC8, NEUROD4, NUP54, ATP6V1F, EVI5, ZFR, KRT38, RPS12, CES2, TDP2, PAPPA2, RHBDD3, ZNF197, HIPK1, KLRB1, COQ4, UMPS, H2AC4, PDS5A, TNNT2, ABCC9,
OR7E19P, MCM6, TMEM238L, ARSB, CLTB, GSK3B, NGRN, ARFIP2, H2BC5, F2RL3, RIF1, PACC1, DCAF17, SCN2B, VPS26C, IKZF3, MAGOH2P, EXOG, DMRT1, PKD2L2, CATR1, TTR, ABL1, DOCK5, NSL1,
FPR2, IKBKE, ZPR1P1, HSPB6, TMCO1, RNF8, H4C8, SNRPC, HTRA1, XYLB, STK4, GPR107, RBBP9, GAPDH, F2RL2, MAIP1, CDKL1, XIAP, FOXRED2, EXOC6B, SYNJ2, RGCC, MOSPD3, SLC9A5, PLEKHA5,
CHST11, CYP19A1, FAM184A, VASH2, RND3, DENND1B, PPIA, C9orf40, GZMA, GLE1, MST1L, SLIT1, NRF1, PRKY, GPR32, CEBPB, ATG13, LONRF3, PPP2R5A, AQP6, NUP160, SS18, SLCO1C1, PTTG2, ARHGAP26

Gene list: ABL1 knockdown 96h HCC515
